Gene list: MGS576 Human myocardium dilated cardiomyopathy after Novacor v before GSE21610
Species: Homo sapiens
Database: Enrichr library SysMyo Muscle Gene Sets
Study: GSE21610
Set type: genes differentially expressed in disease samples or models against controls
Resource: http://sys-myo.rhcloud.com/

Down-regulated or lower (94):
- ABCG1 (ATP binding cassette subfamily G member 1)
- ABHD17C (abhydrolase domain containing 17C, depalmitoylase)
- ABHD5 (abhydrolase domain containing 5, lysophosphatidic acid acyltransferase)
- ALG6 (ALG6 alpha-1,3-glucosyltransferase)
- AMIGO1 (adhesion molecule with Ig like domain 1)
- ARHGAP5-AS1 (ARHGAP5 antisense RNA 1 (head to head))
- B3GALNT1 (beta-1,3-N-acetylgalactosaminyltransferase 1 (Globoside blood group))
- BAAT (bile acid-CoA:amino acid N-acyltransferase)
- BHLHE40 (basic helix-loop-helix family member e40)
- BNIP3 (BCL2 interacting protein 3)
- C5orf46 (chromosome 5 open reading frame 46)
- CD14 (CD14 molecule)
- CD55 (CD55 molecule (Cromer blood group))
- CDK17 (cyclin dependent kinase 17)
- CDK5 (cyclin dependent kinase 5)
- CDKN3 (cyclin dependent kinase inhibitor 3)
- CTSB (cathepsin B)
- DDIAS (DNA damage induced apoptosis suppressor)
- DESI1 (desumoylating isopeptidase 1)
- DUSP5 (dual specificity phosphatase 5)
- EIF1B (eukaryotic translation initiation factor 1B)
- ELOA-AS1 (ELOA antisense RNA 1)
- ETV6 (ETS variant transcription factor 6)
- FAM43A (family with sequence similarity 43 member A)
- FAS (Fas cell surface death receptor)
- FERRY3 (FERRY endosomal RAB5 effector complex subunit 3)
- FMO1 (flavin containing dimethylaniline monoxygenase 1)
- G0S2 (G0/G1 switch 2)
- GABRA3 (gamma-aminobutyric acid type A receptor subunit alpha3)
- GCNT2 (glucosaminyl (N-acetyl) transferase 2 (I blood group))
- GS1-124K5.13
- HHEX (hematopoietically expressed homeobox)
- HJURP (Holliday junction recognition protein)
- HMGA1P4 (high mobility group AT-hook 1 pseudogene 4)
- HYKK (hydroxylysine kinase)
- IGF2BP2 (insulin like growth factor 2 mRNA binding protein 2)
- IL17C (interleukin 17C)
- KCTD15 (potassium channel tetramerization domain containing 15)
- LAGE3 (L antigen family member 3)
- LDAH (lipid droplet associated hydrolase)
- LEPROTL1 (leptin receptor overlapping transcript like 1)
- LIAS (lipoic acid synthetase)
- LRRC74BNL (LRRC74B N-terminal like)
- MAPK6 (mitogen-activated protein kinase 6)
- MMRN2 (multimerin 2)
- MORN2 (MORN repeat containing 2)
- MPV17 (mitochondrial inner membrane protein MPV17)
- MTIF2 (mitochondrial translational initiation factor 2)
- NEU1 (neuraminidase 1)
- PCDH12 (protocadherin 12)
- PCDH17 (protocadherin 17)
- PDE4B (phosphodiesterase 4B)
- PDHX (pyruvate dehydrogenase complex component X)
- PPP1R3C (protein phosphatase 1 regulatory subunit 3C)
- PSG4 (pregnancy specific beta-1-glycoprotein 4)
- RAB3A (RAB3A, member RAS oncogene family)
- RNASEH2A (ribonuclease H2 subunit A)
- RP11-250B2.6
- RP11-251P6.1
- RP4-612B15.3
- RPAP3 (RNA polymerase II associated protein 3)
- RPS6KA3 (ribosomal protein S6 kinase A3)
- SAMTOR (S-adenosylmethionine sensor upstream of mTORC1)
- SH2B3 (SH2B adaptor protein 3)
- SHE (Src homology 2 domain containing E)
- SIRAL1 (SIR2 antiphage like 1)
- SLC14A1 (solute carrier family 14 member 1 (Kidd blood group))
- SLC16A14 (solute carrier family 16 member 14)
- SLC2A12 (solute carrier family 2 member 12)
- SLC2A3 (solute carrier family 2 member 3)
- SLCO2A1 (solute carrier organic anion transporter family member 2A1)
- SPR (sepiapterin reductase)
- STAC (SH3 and cysteine rich domain)
- STARD7 (StAR related lipid transfer domain containing 7)
- STEAP1 (STEAP family member 1)
- SYPL2 (synaptophysin like 2)
- SYT13 (synaptotagmin 13)
- TANGO2 (transport and golgi organization 2 homolog)
- THAP10 (THAP domain containing 10)
- THBD (thrombomodulin)
- TM4SF1 (transmembrane 4 L six family member 1)
- TMED5 (transmembrane p24 trafficking protein 5)
- TMEM154 (transmembrane protein 154)
- TNFAIP1 (TNF alpha induced protein 1)
- TNFAIP6 (TNF alpha induced protein 6)
- TTI2 (TELO2 interacting protein 2)
- TYMS (thymidylate synthetase)
- ULBP2 (UL16 binding protein 2)
- VEGFC (vascular endothelial growth factor C)
- WNT10B (Wnt family member 10B)
- YIPF1 (Yip1 domain family member 1)
- ZBED5-AS1 (ZBED5 antisense RNA 1)
- ZDHHC11 (zDHHC palmitoyltransferase 11)
- ZNF823 (zinc finger protein 823)
